Organism: Homo sapiens
Source: Enrichr library LINCS L1000 Chem Pert
Set type: genes differentially expressed after treatment with a drug or compound
Resource: https://clue.io/

Up-regulated or higher (24):
- AGPAT5 (1-acylglycerol-3-phosphate O-acyltransferase 5)
- ARL6IP1 (ARL6 interacting reticulophagy regulator 1)
- CUL9 (cullin 9)
- DOCK6 (dedicator of cytokinesis 6)
- GIT2 (GIT ArfGAP 2)
- HSPG2 (heparan sulfate proteoglycan 2)
- HUS1 (HUS1 checkpoint clamp component)
- IGFALS (insulin like growth factor binding protein acid labile subunit)
- IL22RA1 (interleukin 22 receptor subunit alpha 1)
- INVS (inversin)
- ITGA8 (integrin subunit alpha 8)
- MSX1 (msh homeobox 1)
- NPAS1 (neuronal PAS domain protein 1)
- P2RY14 (purinergic receptor P2Y14)
- PRAF2 (PRA1 domain family member 2)
- RBCK1 (RANBP2-type and C3HC4-type zinc finger containing 1)
- WASHC3 (WASH complex subunit 3)
- ZNF783 (zinc finger protein 783)
- ZNF787 (zinc finger protein 787)
- ZNF79 (zinc finger protein 79)
- ZNHIT2 (zinc finger HIT-type containing 2)
- ZNHIT3 (zinc finger HIT-type containing 3)
- ZNHIT6 (zinc finger HIT-type containing 6)
- ZWILCH (zwilch kinetochore protein)

Down-regulated or lower (24):
- ACSBG1 (acyl-CoA synthetase bubblegum family member 1)
- AP4E1 (adaptor related protein complex 4 subunit epsilon 1)
- AQP1 (aquaporin 1 (Colton blood group))
- BRD3 (bromodomain containing 3)
- CACYBP (calcyclin binding protein)
- CALM1 (calmodulin 1)
- CAPN1 (calpain 1)
- CDKN1A (cyclin dependent kinase inhibitor 1A)
- CLDN18 (claudin 18)
- CLDN7 (claudin 7)
- CMA1 (chymase 1)
- CPNE6 (copine 6)
- CRY2 (cryptochrome circadian regulator 2)
- F11R (F11 receptor)
- FTSJ1 (FtsJ RNA 2'-O-methyltransferase 1)
- HEG1 (heart development protein with EGF like domains 1)
- IKBKB (inhibitor of nuclear factor kappa B kinase subunit beta)
- KYAT3 (kynurenine aminotransferase 3)
- LINC00574 (long independently transcribed non-coding RNA 574)
- MIR9-1HG (MIR9-1 host gene)
- SCARB1 (scavenger receptor class B member 1)
- SDHAF3 (succinate dehydrogenase complex assembly factor 3)
- TNFRSF4 (TNF receptor superfamily member 4)
- UBE2J1 (ubiquitin conjugating enzyme E2 J1)

Gene list: CPC009 A375 6H-BRD-K31887147-10.0
